Gene list: Euchromatic L1S Screens L1 GSE95374 2
Species: Homo sapiens
Database: Enrichr library RNAseq Automatic GEO Signatures Human
Study: GSE95374
Set type: genes differentially expressed between conditions of a GEO RNA-seq study

Up-regulated or higher (250):
AC009133.22, AC018641.7, AC068533.7, ACER3, ACSF2, ADAM19, ADAMTS13, ADD2, AFF1, AFF2, AFF3, AGRN, ALG1L1P, ANKRD18EP, ANKRD20A4P, ANKRD33B, ANXA2R, APOL3, ARHGDIG, ARHGEF17, ARLN, ARSG, ASTN2, ATP6AP1L, AXL,
AZU1, B3GALT1, BMP2, BNIP3L, C12orf56, C3, CACFD1, CACNA1F, CAMK2N1, CCDC144BP, CCDC162P, CCNJL, CD163L1, CDCP1, CHRD, CKM, CLCNKB, CLDN5, CLGN, CNNM3, COL18A1, COL23A1, COL4A2, COL6A4P1, CPOX,
CPXM1, CSPG4P12, CTD-2192J16.22, CYP2F1, CYP3A5, DEGS2, DENND2C, DENND5B, DNAH3, DOCK3, DYSF, EBF4, EGF, ENTPD8, ERBB3, EXOC3L4, F8, FABP6, FAM178B, FAXDC2, FBXL20, FNBP1P1, FSIP2, FZD4, GATAD1,
GCA, GLDN, GPR19, GPRC5A, GSDME, GTF2IP4, GUCY1B2, GXYLT2, HBD, HBZP1, HELZ, HERC2P3, HSPG2, ID2, IFI6, IFIH1, IGDCC3, IGFL1P1, INO80B-WBP1, IQSEC1, ITGAD, ITGAM, ITIH4, ITPRIPL2, JAK2,
KBTBD7, KCNMB3, KIAA1328, KPNA5, KRT16, KRT16P1, KRT16P2, LBH, LGALS12, LGALS3BP, LIG4, LOXL4, LPAR6, LRRC37A6P, LRRC8C, LRRFIP1P1, MAB21L3, MACC1, MAML2, MAN1A1, MAP10, MEIS3, MET, MGAT4A, MID1,
MINDY2, MOB1B, MOB3B, MUC4, MXRA8, MYO7A, NDN, NEB, NEDD4, NFASC, NKX3-1, NKX3-2, NYNRIN, P4HA1, PANX2, PAQR8, PARP10, PAX4, PCDHGA1, PCGF5, PDCL3P4, PDIA2, PEAK1, PGM5P2, PHKB,
PICALM, PILRA, PLPP7, PNRC1, PPARA, PPP1R3B, PRDM11, PRDM7, PSTK, PTCHD3P3, PTH2R, RABGAP1L, RARRES2P2, RASEF, RASGRP1, RBPMS2, RFC1, RFTN2, RNF213, RP11-157G21.2, RP11-694I15.7, RP11-777B9.5, RP11-822E23.6, RP11-974F13.5, RRAGD,
S1PR5, SELENOP, SERPINF1, SGK1, SH3YL1, SHC2, SHFL, SHISA5, SLC4A1, SLC5A9, SLC9A7, SLCO1A2, SMIM1, SMIM14, SNX18P1Y, SPATA31H1, SPTA1, SRGAP3, SSPOP, STAB1, TAF7, TBC1D5, TBC1D8B, TCN2, TDRD5,
TESMIN, TET1, TFPI, THPO, TIGD7, TLE2, TM2D3, TMEM25, TNFRSF1B, TNRC6B, TRAPPC2B, TRIM5, TSKS, TSPAN32, TTBK2, TYRP1, UBA7, UBE2L6, WNK4, WNT5B, XK, ZFP28, ZNF134, ZNF136, ZNF155,
ZNF200, ZNF211, ZNF221, ZNF225, ZNF226, ZNF227, ZNF256, ZNF266, ZNF284, ZNF304, ZNF331, ZNF404, ZNF431, ZNF506, ZNF528, ZNF530, ZNF550, ZNF551, ZNF561, ZNF577, ZNF594, ZNF614, ZNF75A, ZNF772, ZNF780B

Down-regulated or lower (250):
ABCF1, AC000089.3, AC002075.4, AC006386.1, AC009065.1, AC012005.1, AC015688.3, AC092566.1, ACTL8, AGAP12P, AHSA1, AKR7L, AP1S3, AP3B1, APLN, AREG, ARHGAP19-SLIT1, ATP2A3, BCL2, BCL2L12, BCL7C, BICDL1, BRMS1, C1orf198, C1QBP,
C2CD2L, CCT7, CCT8P1, CD69, CDC123, CENPS-CORT, CEPT1, CFL1, CHCHD7, CHURC1-FNTB, CKMT1B, CLCA1, CLIC1, CNDP2, CRYBA2, CT45A5, CT45A8, CT45A9, CTC-429P9.4, CTC-451P13.1, CTD-2369P2.12, CTPS1, DAZAP1, DDX27, DDX56,
DGKZ, DHX29, DIAPH1, DISP2, DUSP6, EBNA1BP2, ECM1, EEF1A1P12, EEF1A1P13, EEF1A1P29, EEF1A1P4, EEF1A1P9, EEF1GP1, EGR1, EIF4A1P10, EIF4A1P2, EIF4A1P4, EMP3, EPHB6, FGF11, FH, FHOD1, FMNL1, GALE, GAPDHP1,
GCSHP5, GGT5, GLRX2, GMFG, GNRHR2P1, GPAT3, GPD1L, GPS2, GS1-21A4.2, GTF2H2B, HMGA1P1, HMGA1P8, HMOX2, HNRNPA1P71, HSPA9, IER3, IFT57, ILF2, INO80E, IQSEC2, ITGB1P1, JTB, KIF21B, KRI1, LCP2,
LONRF2, LTB, LTV1, MAGOHB, MARS1, MEF2C, MIA2, MLLT11, MPC1, MPHOSPH8, MSN, MTRNR2L4, NAB2, NABP2, NAV1, NCR3, NDUFB10, NEFH, NME1, NOL10, NOP2, NPM1P31, NQO1, NT5DC4, NXF1,
ODF2, P2RX1, PABPC4L, PFN1, PIPSL, PITPNM2, PLCH1, PLEKHG2, POLR3C, POMP, PPIAP22, PPP1R18, PRF1, PRMT5, PROZ, PRPF3, PRPS1P2, PSAT1, PSMC3, PSMC5, PSMD4, PTGES2, PTGS1, PTPRCAP, RAB15,
RAB39A, RABEPK, RAP2B, RBM19, RBM8A, RELL2, RGL2, RGS14, RHOB, RP11-1280N14.3, RP11-134F2.8, RP11-140L24.4, RP11-244F12.1, RP11-269M20.1, RP11-305M3.2, RP11-36C20.1, RP11-435F13.2, RP11-497H16.7, RP11-512M8.5, RP11-550F7.1, RP11-563H6.1, RP11-598P20.5, RP11-65N13.6, RP11-73M18.2, RP11-793H13.10,
RP13-585F24.1, RP5-1022E24.6, RP5-864K19.6, RPL10AP2, RPL10AP6, RPL24P4, RPL4P5, RPL7AP66, RPS15AP1, RPS18P12, RPS26, RPS26P8, RRP12, RRP36, RSU1, RUMY3, RUNX1T1, S100A10, SAGE1, SAMD14, SCNM1, SF3A3, SF3B4, SKA1, SLC20A1,
SLC27A3, SLC2A3, SLC37A1, SLC39A1, SLC5A6, SLC6A10P, SLC7A5, SLIRP, SLX1A, SMAGP, SPAG1, SRPRB, STAC3, STC2, STIP1, SYBU, SYP, TAFA2, TBC1D30, TBCB, TBXA2R, TGFBR2, THEM4, TIMM10, TIMM17A,
TIPE2, TMEM121, TMX2, TNFRSF12A, TPM3, TRBC1, TRIM26, TSEN54, TSPOAP1, TXNDC17, U2AF1, UBBP4, UTP14A, VASP, VDR, VGF, VIPR1, VLDLR, WDR46, WT1, XIRP1, YBX1P1, YRDC, ZNG1C, ZNG1E
